CPC004 PC3 24H-BRD-A68930007 (ouabain)-10.0
Homo sapiens, Enrichr library LINCS L1000 Chem Pert

Set type: genes differentially expressed after treatment with a drug or compound
Resource: https://clue.io/

Up-regulated or higher (92):
- ABHD2 (abhydrolase domain containing 2, acylglycerol lipase)
- ADCYAP1 (adenylate cyclase activating polypeptide 1)
- AK2 (adenylate kinase 2)
- ALDH4A1 (aldehyde dehydrogenase 4 family member A1)
- ANGPT2 (angiopoietin 2)
- APOE (apolipoprotein E)
- APOO (apolipoprotein O)
- ARHGAP19 (Rho GTPase activating protein 19)
- ARHGAP33 (Rho GTPase activating protein 33)
- ARIH1 (ariadne RBR E3 ubiquitin protein ligase 1)
- ATP1A1 (ATPase Na+/K+ transporting subunit alpha 1)
- ATP5F1D (ATP synthase F1 subunit delta)
- ATXN10 (ataxin 10)
- BAP1 (BRCA1 associated deubiquitinase 1)
- BRS3 (bombesin receptor subtype 3)
- BZW1 (basic leucine zipper and W2 domains 1)
- C11orf71 (chromosome 11 open reading frame 71)
- C1orf54 (chromosome 1 open reading frame 54)
- CA14 (carbonic anhydrase 14)
- CASP10 (caspase 10)
- CAV2 (caveolin 2)
- CCDC59 (coiled-coil domain containing 59)
- CCDC81 (coiled-coil domain containing 81)
- CCND3 (cyclin D3)
- CD44 (CD44 molecule (IN blood group))
- CEP104 (centrosomal protein 104)
- CEP72 (centrosomal protein 72)
- CEP76 (centrosomal protein 76)
- CERS4 (ceramide synthase 4)
- CFH (complement factor H)
- CHMP1B (charged multivesicular body protein 1B)
- CNPY2 (canopy FGF signaling regulator 2)
- CNTNAP2 (contactin associated protein 2)
- COL6A1 (collagen type VI alpha 1 chain)
- CRYGB (crystallin gamma B)
- CRYGC (crystallin gamma C)
- DPM2 (dolichyl-phosphate mannosyltransferase subunit 2, regulatory)
- DPYSL3 (dihydropyrimidinase like 3)
- DSG2 (desmoglein 2)
- DTWD1 (DTW motif tRNA-uridine aminocarboxypropyltransferase 1)
- EDA (ectodysplasin A)
- EHD1 (EH domain containing 1)
- EMC7 (ER membrane protein complex subunit 7)
- ETF1 (eukaryotic translation termination factor 1)
- EVL (Enah/Vasp-like)
- GLO1 (glyoxalase I)
- GPR107 (G protein-coupled receptor 107)
- GRIN2A (glutamate ionotropic receptor NMDA type subunit 2A)
- GRM5 (glutamate metabotropic receptor 5)
- GULP1 (GULP PTB domain containing engulfment adaptor 1)
- HIPK3 (homeodomain interacting protein kinase 3)
- HNF4A (hepatocyte nuclear factor 4 alpha)
- HSPH1 (heat shock protein family H (Hsp110) member 1)
- IGHM (immunoglobulin heavy constant mu)
- IL16 (interleukin 16)
- ITGA2B (integrin subunit alpha 2b)
- KAT6A (lysine acetyltransferase 6A)
- KCNK1 (potassium two pore domain channel subfamily K member 1)
- LDAH (lipid droplet associated hydrolase)
- LINC00588 (long independently transcribed non-coding RNA 588)
- MELK (maternal embryonic leucine zipper kinase)
- NABP1 (nucleic acid binding protein 1)
- NOX4 (NADPH oxidase 4)
- NOX5 (NADPH oxidase 5)
- NRF1 (nuclear respiratory factor 1)
- OGG1 (8-oxoguanine DNA glycosylase)
- PHKB (phosphorylase kinase regulatory subunit beta)
- PKP3 (plakophilin 3)
- POU5F1P4 (POU class 5 homeobox 1 pseudogene 4)
- PPIL2 (peptidylprolyl isomerase like 2)
- PRCP (prolylcarboxypeptidase)
- PSMA2 (proteasome 20S subunit alpha 2)
- PTMA (prothymosin alpha)
- PWP1 (PWP1 homolog, endonuclein)
- RAD51C (RAD51 paralog C)
- RAP1GAP (RAP1 GTPase activating protein)
- RETSAT (retinol saturase)
- RNGTT (RNA guanylyltransferase and 5'-phosphatase)
- RPAIN (RPA interacting protein)
- RPL28 (ribosomal protein L28)
- SPEN (spen family transcriptional repressor)
- SUB1 (SUB1 regulator of transcription)
- SYK (spleen associated tyrosine kinase)
- TCP10L3 (t-complex 10 like 3 (pseudogene))
- TGFB2 (transforming growth factor beta 2)
- TNFRSF25 (TNF receptor superfamily member 25)
- UBE2C (ubiquitin conjugating enzyme E2 C)
- UBQLN2 (ubiquilin 2)
- ZBTB3 (zinc finger and BTB domain containing 3)
- ZNF174 (zinc finger protein 174)
- ZNF512B (zinc finger protein 512B)
- ZNF91 (zinc finger protein 91)

Down-regulated or lower (63):
- ABCA2 (ATP binding cassette subfamily A member 2)
- ABCG1 (ATP binding cassette subfamily G member 1)
- ACTL7A (actin like 7A)
- ADCK2 (aarF domain containing kinase 2)
- AGRN (agrin)
- AKT3 (AKT serine/threonine kinase 3)
- AMACR (alpha-methylacyl-CoA racemase)
- AMIGO2 (adhesion molecule with Ig like domain 2)
- ANKRD12 (ankyrin repeat domain 12)
- APRT (adenine phosphoribosyltransferase)
- ARSD (arylsulfatase D)
- ASF1A (anti-silencing function 1A histone chaperone)
- BHLHE40 (basic helix-loop-helix family member e40)
- BMP8B (bone morphogenetic protein 8b)
- BNC2 (basonuclin zinc finger protein 2)
- BNIP3L (BCL2 interacting protein 3 like)
- CA4 (carbonic anhydrase 4)
- CADM4 (cell adhesion molecule 4)
- CANT1 (calcium activated nucleotidase 1)
- CAPN3 (calpain 3)
- CASKIN2 (CASK interacting protein 2)
- CASP10 (caspase 10)
- CAT (catalase)
- CCDC144A (coiled-coil domain containing 144A)
- CCN2 (cellular communication network factor 2)
- CD4 (CD4 molecule)
- CD81 (CD81 molecule)
- CEACAM5 (CEA cell adhesion molecule 5)
- CEACAM6 (CEA cell adhesion molecule 6)
- CLN3 (CLN3 lysosomal/endosomal transmembrane protein, battenin)
- COPB2 (coat protein complex I subunit beta 2)
- CPNE6 (copine 6)
- CSF2RA (colony stimulating factor 2 receptor subunit alpha)
- CSNK2A1 (casein kinase 2 alpha 1)
- CTSE (cathepsin E)
- DECR2 (2,4-dienoyl-CoA reductase 2)
- DENR (density regulated re-initiation and release factor)
- DPP4 (dipeptidyl peptidase 4)
- DYNC2LI1 (dynein cytoplasmic 2 light intermediate chain 1)
- EP300 (EP300 lysine acetyltransferase)
- EVA1B (eva-1 homolog B)
- GABRP (gamma-aminobutyric acid type A receptor subunit pi)
- HAND2 (heart and neural crest derivatives expressed 2)
- HDAC6 (histone deacetylase 6)
- IL27RA (interleukin 27 receptor subunit alpha)
- KDR (kinase insert domain receptor)
- KIF14 (kinesin family member 14)
- LPGAT1 (lysophosphatidylglycerol acyltransferase 1)
- LYRM1 (LYR motif containing 1)
- MAP4K4 (mitogen-activated protein kinase kinase kinase kinase 4)
- MAPKAPK2 (MAPK activated protein kinase 2)
- NPEPL1 (aminopeptidase like 1)
- NRIP1 (nuclear receptor interacting protein 1)
- PLS1 (plastin 1)
- PMS2P5 (PMS1 homolog 2, mismatch repair system component pseudogene 5)
- RUVBL1 (RuvB like AAA ATPase 1)
- SLC75A1 (solute carrier family 75 member 1)
- SPAG7 (sperm associated antigen 7)
- STAT5B (signal transducer and activator of transcription 5B)
- SUGCT (succinyl-CoA:glutarate-CoA transferase)
- TMCO1 (transmembrane and coiled-coil domains 1)
- TNFRSF21 (TNF receptor superfamily member 21)
- TRIM2 (tripartite motif containing 2)
